HES6 (DataSet_03_116)
Homo sapiens, KnockTF

Method: differential expression after knockdown or knockout of a transcription factor or cofactor; direction is not given

Most changed genes, in the source's order (500):
CCL5, IFNB1, TNFSF10, ISG20, IFIT2, CXCL10, PDGFRL, OASL, RSAD2, HES6, VGF, HERC5, WARS1, IFIH1, CCL3L3, IFNL1, IFIT3, RIGI, BCYRN1, RTP4, MX2, EFNA1, CFB, EPSTI1, LAP3,
TNFSF13B, NCOA7, GFPT1, IFITM1, GBP1, BST2, HLA-B, HOXB8, EHD4, SLC15A3, SAMD9L, TOMM34, NT5C3A, ADM, CCL2, HERC6, GDF15, VAMP3, MAT2A, CEACAM1, LOC400027, SAMD9, VMP1, XAF1, HOXA5,
KRT17, IRF1, IFNL2, PCGF1, APOBEC3G, IFI27, CCL3, TFRC, TRIM22, KRT34, GMPR, TDRD7, PARP14, CH25H, GBP4, IFI44L, TAP1, ZCCHC14, OSR1, XBP1, LMO2, CXXC5, RBM4B, MRPL34, FBXL2,
CCL3L1, SNAI2, ERAP2, RASGRP3, FOXC1, MKLN1, FKBP6, HLA-F, OLR1, NIBAN1, ANKRD50, TMEM171, TMEM123, IGFN1, ZIC2, FAM53C, SQSTM1, BATF2, UBA7, HLA-E, OAS2, MEF2D, TMEM177, ZBP1, TWIST1,
OAS1, GBP2, SPPL2A, ANXA8, TRABD, VPS37B, VGLL4, TRIM46, MEPCE, CSTF2, PLEKHA4, SOX18, IFI35, TIGD5, ZNF581, STAM, POLR1C, PPAN, AVPI1, MXRA5, SAT2, GBP5, PSG1, IFIT1, NAT9,
ARID3A, HELZ2, STAT1, YJU2B, MRPS25, ZC3HAV1, GEM, FASTKD5, IL6, IER3, HNRNPA0, TMEM140, UAP1L1, TEK, RAB31, MASTL, LIPA, E4F1, MCUB, DAGLB, HOXB7, SNHG4, USP36, ALKBH2, DDX60,
ZBED5, PPP1R3C, ATL3, TRIB1, NT5E, STX1A, VAMP5, PNN, TNIP1, ASB1, RAB22A, TMEM62, OAF, OPTN, SCARB2, SLC11A2, CMPK2, MIDN, ISG15, EPM2AIP1, ZDHHC8, DUSP19, PRSS23, SUPT4H1, AXL,
STT3A, CYCS, F12, IGFBP6, SLC2A3, IL1RAPL1, CEMIP, DXO, LOC338799, MUM1, ZNF616, IER5L, MYD88, PSMB9, RALB, PDIA6, ENO3, ARID5B, IGFBP3, THAP10, HLA-H, CARD10, LGMN, EMC6, PHF23,
FAM43A, ATP6V0A1, NTF3, ZNF548, MAFB, PPFIA4, HLA-A, GEMIN4, PKD1L2, ODC1, NT5C, DHX58, MTX3, COMTD1, ZNF446, CD68, RPP21, CLEC11A, HRK, ZCCHC3, RSAD1, PHLDA1, HSP90B1, ZMAT3, ID3,
TSSC4, TRMT1, DUSP3, ID2, THOC6, RAB8B, RXRA, MRPL41, DUSP8, SURF6, ZNF622, PLSCR1, CRIM1, FEM1A, EID2, GAS1, APBB3, IMP3, CHMP5, ZRANB2, GTF2E1, VPS37D, PMPCA, CGNL1, NMI,
COIL, PLOD2, MRPS26, CKAP2, AP3M2, DUS3L, CASP1, GNPDA1, CPA4, ARMC7, TSEN2, ZNF195, SGSM2, WNT5A, SLC39A11, SNAPC4, BAG3, ZNF773, ARGLU1, RDH13, RND3, ZNF512, ZBTB5, SCPEP1, ZNF17,
ZFAND5, BLOC1S4, GYG1, MBD6, PRRT2, DYNLT1, CNDP2, RAI1, GRN, CYB5D1, PIAS4, EPHB4, TIGD2, B3GAT3, BRSK1, RCOR3, PARP12, COL1A2, IFI44, RPS24, UBA3, LAGE3, RPUSD2, HSPA5, RGS19,
ZNF615, TTC14, PLAT, LRFN4, IRX3, NDUFA3, ZNF33B, STAT2, TIGD7, ZNF791, NOCT, NAGK, APOBEC3B, SGSH, COL1A1, ZNFX1, ZNF211, PRCP, EFNA4, ZNF627, MXD4, ZDHHC7, MRPL50, SCAND1, ANKRD46,
KIFC2, PAFAH1B1, ZNF579, THBS1, ZNF721, ZNF462, SAR1A, PPRC1, RBM5, CELSR3, SAA1, D2HGDH, CMTM8, TM2D3, KAT6A, MCCC1, FRMD4A, TSHZ1, CUTC, KANSL1, TARDBP, PROCR, ZNF239, BCDIN3D, RAB3IL1,
TRIM5, CKAP4, TGFBR2, EIF2AK2, ZNF787, XPC, CBR3, NKIRAS1, LAYN, TAF4, NDST2, EIF4A2, VAMP2, NOG, ZNF35, TINF2, TRIP6, FSTL1, CCDC12, ZSCAN9, RPRML, FLRT3, MAST3, LHFPL2, DHX35,
WDR6, LOX, EFHD1, TRAM1, IFI30, TFB2M, TSC22D2, PGS1, KRTCAP2, LITAF, HCN3, LAMC2, POLRMT, CRYM, TMEM203, TAP2, SERTAD1, PSME2, SUSD1, RBM12B, GJC2, IFNL3, TSPAN10, ZFP37, TXNDC12,
BATF3, ANKRD54, THNSL1, TM9SF2, BUB1, SLC33A2, CHST14, MRPL36, PSMA2, TNFRSF12A, RHOT2, NXT1, CTDSPL, DPM3, TRAFD1, NTHL1, MUS81, MOXD1, SLC25A12, BRD1, ATXN7L2, MC1R, SLC44A1, FZD2, PDLIM1,
TDG, GALNT11, OAS3, PSMB10, SETDB1, GMEB2, CEP95, TBC1D14, SP110, ASB13, RBBP7, APCDD1L, SPIRE1, MOAP1, BTAF1, GRPEL2, DHCR24, ZNF248, DDX5, SLIT2, LSM7, NUAK2, PARP9, PTCD1, PRRG1,
SLC6A8, QTRT1, RFTN1, YME1L1, SCG5, LRRC26, PTGES2, PI4KAP2, RABAC1, MNT, TUBG2, RPPH1, CNOT3, IL4I1, TSPAN33, PLAUR, HCP5, SSTR2, CREBZF, LGALS3BP, TJAP1, BMI1, FAM156A, RNMT, POLR1H,
IRAK2, PRRX1, TAF7, IGFBP7, RELL2, ECHS1, CHST10, PPP1R15A, GPC2, LY6E, CAMLG, IFITM2, SPRY2, ZNHIT2, ZNF692, SNORA64, ZNF614, HPS6, SETDB2, ADRB2, RHOBTB3, LRRC8A, PLS3, UBE2L6, LEMD3
